CPC006 HT29 6H-BRD-K43620258-80.0
Homo sapiens, Enrichr library LINCS L1000 Chem Pert

Set type: genes differentially expressed after treatment with a drug or compound
Resource: https://clue.io/

Up-regulated or higher (108):
CPED1 HLA-DRA RAC2 CARMIL1 CDC14B FDFT1 SH3BP5 ENPP1 ALDOB DLEC1 CDX1 BAHCC1 ERLIN1 GYS1 NALF1 NOTCH1 CDHR1 COL8A2 JUN RARB IGF1R REEP5 DBP FRMPD1 ABCC8
GPD2 CA14 ATP11A APMAP CDC14A MNAT1 CACNG4 PPARG ACTG1 DYNC2LI1 DCAF10 SORBS3 CCND2 APEH TMEM230 FOXRED2 CCL25 COQ8A GRID2 C2CD5 VAV3 ASRGL1 XPNPEP2 ATP2B1 UBQLN2
CYTH1 HNF4G FBXL12 LSM14A HOMER2 ARID4B ABCA4 CPD NOS3 TRIM13 ARID5A PLCE1 AMDHD2 ARIH1 HSD17B11 ANP32A VWA7 ARHGEF3 FAM153A PRKAG2 CBLL1 ASB4 RBM15B CFH C5
CEP76 JPT2 EPS8L1 HLF ADRA2A SNCA UBE2C ITPR1 FAM149B1 ESR1 EPOR CACNG5 DRD2 DTL DNAH9 CDH3 PTK2B APOE RFC5 EDA ADCY2 BTBD2 NFATC3 OR2B2 AK2
HDC UNC93B1 MAIP1 TCERG1 ADRA2B HEMK1 PAX4 ADH5

Down-regulated or lower (27):
- ZNF862 (zinc finger protein 862)
- COPB2 (coat protein complex I subunit beta 2)
- AGGF1 (angiogenic factor with G-patch and FHA domains 1)
- MTCL1 (microtubule crosslinking factor 1)
- CCL22 (C-C motif chemokine ligand 22)
- BHMT2 (betaine--homocysteine S-methyltransferase 2)
- ANK2 (ankyrin 2)
- MELK (maternal embryonic leucine zipper kinase)
- PRPF18 (pre-mRNA processing factor 18)
- HROB (homologous recombination factor with OB-fold)
- CDK6 (cyclin dependent kinase 6)
- KCNJ12 (potassium inwardly rectifying channel subfamily J member 12)
- RECK (reversion inducing cysteine rich protein with kazal motifs)
- EED (embryonic ectoderm development)
- RPN1 (ribophorin I)
- PCM1 (pericentriolar material 1)
- FAM120A (family with sequence similarity 120 member A)
- NCK2 (NCK adaptor protein 2)
- FCAR (Fc alpha receptor)
- TUBB6 (tubulin beta 6 class V)
- OXCT1 (3-oxoacid CoA-transferase 1)
- GRM1 (glutamate metabotropic receptor 1)
- MAPKAPK2 (MAPK activated protein kinase 2)
- DCTN5 (dynactin subunit 5)
- ATP8B4 (ATPase phospholipid transporting 8B4 (putative))
- PLEKHH3 (pleckstrin homology, MyTH4 and FERM domain containing H3)
- ITGB4 (integrin subunit beta 4)
